Organism: Mus musculus (genes given as human orthologs)
Source: ChEA3 benchmark signatures
Content: genes that go down after a single transcription factor is knocked out, knocked down or overexpressed (GEO study)

Genes (287):
PGK1, TMSB4X, S100A10, PCDHA4, SNRNP25, APOE, BDNF, ATP6V0C, KRT8, EHMT2, SRRT, MYO1C, IDH2, NDUFB2, NT5DC2, ATP5F1E, SERF2, BAX, MAFK, RPL39L, NOP10, JPT1, UBE2S, DSCAML1, ACTA2,
GLRX3, PDLIM1, CD81, CDC37, LUC7L3, MRAS, CISD1, RPL10A, POLR2J, PDHA1, LSM7, PSMB6, SSTR3, BANF1, SRM, GJB3, NDUFA7, CDK4, SENP3, TSC22D1, SAT1, F2RL1, POMP, PFN1, MSH2,
PSMB1, SLC2A1, ARPC3, ESD, SNRPD2, RPS12, CNN2, PSMA4, COG6, RPL22L1, ADRM1, TPM4, TPT1, SUCLG1, PHLDB2, TM9SF2, RALY, AP2A2, LRRC59, ACTN4, CTSD, PSMA7, TMEM223, RPS6, NFKB1,
GJB5, CCN2, SEC61G, CCT3, IPO5, XPO7, PKM, PSMA2, HAT1, ARF1, PHF5A, APEX1, YWHAZ, WDR1, TPI1, GSN, SIDT2, NDUFA11, RACK1, PSMD8, LLGL2, TUBA1A, MRPS24, MKRN1, ACTB,
IFITM2, MYL12A, EGFL8, VKORC1, PHLDA2, ATOX1, NDUFB8, RPL5, RPL37, DSTN, RPS2, MAF1, GTF2F2, RPS10, UBB, LGALS1, SUGT1, DCTN3, CDC123, CDK9, FKBP4, MFGE8, CRTAP, CKAP4, UTF1,
SPARC, TMOD3, CHRAC1, S100A11, UQCR10, ZNRF4, PHGDH, CAPZB, DDAH2, ACTG2, BZW2, BCAP31, PSMB3, ID1, EMC8, PSMB7, STIP1, F11R, LEFTY1, SF3B5, SERPINH1, MYL12B, UBE2R2, SNX17, GSTT2,
SUMO3, BMP4, RPL13, NR0B1, ACTG1, UQCRQ, HYAL2, ATP5MK, ANKRD10, DCTPP1, SEC13, SWI5, PSMD14, GRK6, STMN1, COA3, CSRP2, EXOSC7, AP2M1, ITGB1, PGLS, SLC7A7, YBX1, KRT19, CST3,
ACTN1, UQCR11, HNRNPL, RPS23, RAD21, PRMT1, CPNE3, PARK7, PIP5K1C, RABAC1, SNU13, TMSB10, CFL1, RPS25, H2AC6, RRP1B, RPL36, HMGN1, HINT1, CORO1C, CAPN2, SF3B6, EED, COX7B, LTBP4,
ID3, ALDH7A1, NDUFS5, PRKCSH, PSMB2, EEF1A1, TSPAN4, ITM2B, CDC42, NDUFB6, SNRPG, CDC20, VPS29, BTF3, SARS1, CDKN1C, LTB4R, SNRPD3, FGF4, COMMD6, PLP2, NUTF2, NEDD8, ERH, MANF,
PFKL, HMGB2, GNAS, COX7A2, SYNGR1, DNAJC8, GJA1, LY6E, VPS28, RPS28, MPRIP, DMTN, PHC1, PEG3, GLDC, MBD3, KLF5, CKS1B, H2AX, RPL13A, SYT8, COPS9, BSG, HIGD2A, GBX2,
PNP, SINHCAF, PSMA5, RNASEH2C, PCOLCE, PMP22, SOX11, RNPS1, ABCF1, NDUFA8, MYADM, TCF15, CSNK1G2, SGIP1, CLNS1A, SBDS, RRAGA, RPL28, RAC1, EEF1B2, PMM1, RPS26, WLS, HK1, PIM3,
EEF2, MRPS18B, DYNLL1, CALM1, KRT18, RBM3, POU5F1, HNRNPM, HMGA2, NHP2, MARCKSL1, PRDX6

Experiment: SRF KO MOUSE GSE1948 CREEDSID GENE 1158 DOWN
